CPC007 HA1E 24H-structure possibly contains amino acid derivative which is not supported in current version!-10.0
Homo sapiens, Enrichr library LINCS L1000 Chem Pert

Set type: genes differentially expressed after treatment with a drug or compound
Resource: https://clue.io/

Up-regulated or higher (45):
- ACSL5 (acyl-CoA synthetase long chain family member 5)
- ALDOC (aldolase, fructose-bisphosphate C)
- ASB8 (ankyrin repeat and SOCS box containing 8)
- ATN1 (atrophin 1)
- ATP6V0A1 (ATPase H+ transporting V0 subunit a1)
- BAZ2A (bromodomain adjacent to zinc finger domain 2A)
- BEX4 (brain expressed X-linked 4)
- CAST (calpastatin)
- CCDC91 (coiled-coil domain containing 91)
- CD3G (CD3 gamma subunit of T-cell receptor complex)
- CD4 (CD4 molecule)
- CD44 (CD44 molecule (IN blood group))
- CPNE3 (copine 3)
- CPNE6 (copine 6)
- DHRS12 (dehydrogenase/reductase 12)
- DNM2 (dynamin 2)
- DYRK3 (dual specificity tyrosine phosphorylation regulated kinase 3)
- ERC2-IT1 (ERC2 intronic transcript 1)
- GABRA6 (gamma-aminobutyric acid type A receptor subunit alpha6)
- HDLBP (high density lipoprotein binding protein)
- HOOK2 (hook microtubule tethering protein 2)
- HUS1 (HUS1 checkpoint clamp component)
- ID4 (inhibitor of DNA binding 4)
- IL16 (interleukin 16)
- INTS9 (integrator complex subunit 9)
- IQGAP1 (IQ motif containing GTPase activating protein 1)
- KCNQ2 (potassium voltage-gated channel subfamily Q member 2)
- LAMB4 (laminin subunit beta 4)
- MYDGF (myeloid derived growth factor)
- NAV2 (neuron navigator 2)
- NCR1 (natural cytotoxicity triggering receptor 1)
- NR0B1 (nuclear receptor subfamily 0 group B member 1)
- NR0B2 (nuclear receptor subfamily 0 group B member 2)
- OPRM1 (opioid receptor mu 1)
- PITX3 (paired like homeodomain 3)
- POLR2I (RNA polymerase II subunit I)
- PPFIBP1 (PPFIB scaffold protein 1)
- PSMD10 (proteasome 26S subunit, non-ATPase 10)
- RAD50 (RAD50 double strand break repair protein)
- RREB1 (ras responsive element binding protein 1)
- SPIDR (scaffold protein involved in DNA repair)
- TMT1A (thiol methyltransferase 1A)
- XK (X-linked Kx blood group antigen, Kell and VPS13A binding protein)
- ZNF329 (zinc finger protein 329)
- ZNF33B (zinc finger protein 33B)

Down-regulated or lower (15):
ARID1A, FRZB, CHN2, MTCL1, ACOX1, PIN1, ATF7IP, ATP5MJ, ATP5F1D, TGFB2, ZNF512B, ITGB3BP, EMC8, DOCK6, PKLR
